Gene set: BRD-K12867552_THM-I-94_HCC515_24.0_h_10.0_um
Species: Homo sapiens
Database: Harmonizome dataset LINCS L1000 CMAP Signatures of Differentially Expressed Genes for Small Molecules
Set type: small molecule perturbation
Association: gene-small molecule associations by differential expression of gene following small molecule perturbation
Measurement: gene expression by L1000 assay

Increased expression (160):
SP110 YKT6 ZNF91 TRIM36 RHOB INSIG1 JAG1 CYFIP2 YPEL5 NPC1 ME1 SPTSSA NAT8 ATF3 S100A8 MYLIP PLA2G15 MAN1A1 LIPA SPINK2 CPM SCPEP1 PCSK1N NEU1 RRAGC
LAMP1 TUFT1 CTSA TMEM50B IDI1 PCMT1 IGFBP3 RMC1 1060P11.3 GM2A SCGB1D2 SCGB2A2 SERPINI1 H2BC21 DNAJB1 GAS6 CCDC28A SNN FOS ACKR3 ISG15 VAMP1 IFT57 TUBB2B ANO10
RAB29 ID2 GPR137B TKTL1 BBOX1 H2BC5 IFIT1 UCHL1 HLA-DQA1 STX1A FGF9 CETN2 CDKN1C CD9 WDTC1 NSMF CRIP2 PRUNE2 METRN EMX2 INHBA TPPP3 ARHGAP29 H2AC6 H4C8
ALDOC PEG10 FAM117A H1-2 F13A1 EZR ATP6V1E1 WIPI1 ATP6V0D1 PTGER4 CDH1 ALDH4A1 SLC25A4 CASP7 CPVL SAT1 SEPHS2 NOSIP FAM107A DHCR7 TXNIP NAGK PBXIP1 PEG3 STAT1
SLC3A1 ABAT ALDOB ATP6V1D RAD9A ASMTL GSTM3 MAGEH1 SH3BGRL3 SLC6A8 SGPP1 EFNB2 MICB EFHD1 GNAI2 POLG2 STX7 ST3GAL5 CALM1 SNX2 HSPA1A ID4 ACOT7 GRN FUCA1
SKIC2 RRAGD PRAF2 ZDHHC11 MCOLN1 DHRS2 PSAP MLF1 G6PD PDCD6 TPP1 PLD3 RUBCN RABAC1 IFI6 FOXO4 OSTM1 TUBB2A LGMN CDKN1A FADS3 DNAJC6 TLR4 CD24 MAOB
IFI30 KIAA0513 FGFR4 QPCT FKBP1B RAP1GAP CYB5R1 IFT27 ADA RAB11FIP1

Decreased expression (222):
ADI1 ADORA2B AGR2 ALCAM ANP32B ANXA1 ANXA3 ARHGDIB ASPM ATAD2 ATF1 ATF5 AURKA BIRC5 BST2 BUB1 C3 CAPN2 CCL2 CCNA2 CCNB2 CCND1 CDC20 CDC25A CDC25B
CDC45 CDC6 CDCA3 CDCA4 CDCA8 CDKN2A CDKN2C CELF2 CENPA CENPF CENPU CERS2 CFB CFH CKS1B COCH COL4A1 COL4A2 CRIM1 CST1 CTBP1 CTPS2 CXCL2 CXCL8 CYBRD1
DCK DCTD DDB2 DDIT4 DEK DEPDC1 DLC1 DLGAP5 DNAJC9 DPYD DRAM1 DTL DUT ECT2 EIF5 EPN2 ESPL1 EXOSC8 F3 FANCI FGB FHL2 FOSL1 FOXM1 FSTL1
FXYD5 GAD1 GINS2 GPRC5A GPSM2 GRIA2 GTF3A GTSE1 HES1 HJURP HMGB1 HMGB2 HMMR HNMT HOXB2 HP HSPA8 IFI16 IFRD2 IGFBP4 IGFBP6 IGFBP7 IL7R IPO5 IRAK1
ITGB5 JADE1 JADE2 JCHAIN KCNN4 KIF11 KIF14 KIF15 KIF18A KIF18B KIF20A KIF23 KIF2C KIF4A KLK11 KRT15 KRT7 LAMA4 LMNB1 LPGAT1 MAD2L1 MAFF MAPK13 MCM10 MCM2
MCM4 MCM5 MCM7 MDFIC MGST2 MKI67 MLPH MSLN MTHFD1 MUC5B MYC MYOF NBN NCAPG NCAPH NDC80 NEK2 NFKBIA NIBAN1 NR2F2 NSD2 P4HTM PAICS PBK PCLAF
PDGFC PGM1 PHLDA1 PLAC8 PLK1 PLK4 POLE2 PPP1R14B PRC1 PRDX4 PRPS2 PSD3 PSMB8 PTMA PTPRC PTX3 RAD51 RBMX RCN1 ROBO1 RRM1 RRM2 S100A2 SEMA3C SHCBP1
SINHCAF SLC39A8 SLC7A11 SLCO1B3 SMC4 SORBS2 SPC25 SPDL1 SPR SRSF7 ST7 STAG2 STIL SUV39H1 SYBU TACC3 TCIM TFPI TFPI2 TGFBI TGFBR2 TGM2 TK1 TLCD3A TLK1
TM4SF1 TMEM97 TMPO TNS3 TOP2A TP53 TPM1 TPX2 TRIP13 TTK TUBB TYMS UCK2 UGDH USP22 VEGFA VPS28 WEE1 WNT5A YBX3 ZNF532 ZWINT
